CPC004 HA1E 6H-duloxetine hydrochloride-10.0
Homo sapiens, Enrichr library LINCS L1000 Chem Pert

Set type: genes differentially expressed after treatment with a drug or compound
Resource: https://clue.io/

Up-regulated or higher (47):
INVS, NUBP2, TGM2, DCAF11, LOXL1, CD4, IL16, ELK4, NOTCH1, FKBP1A, SGF29, CLASP2, TRIM13, APOE, WASHC3, ITGA2B, DSP, TNK2, DAZAP2, AKR1B1, GPD2, ELP4, DMWD, SASH3, ITGA10,
GDI2, HBB, AMDHD2, PATJ, C5, ELAVL1, DSG2, RNF34, TBC1D31, FN1, GSTZ1, ECD, ATXN1, MNAT1, NAXD, CTRB2, TDRD3, PTK2B, ATN1, CEP76, PPP2R5D, JMJD7

Down-regulated or lower (27):
ANKRD26, ARID1A, ASAP3, ASPH, BAHD1, BRD3OS, CAPN1, CBFA2T2, CCNC, CD164, COPS7B, COPS8, CPNE6, DKFZP434A062, DPY19L2P2, ELK1, EML3, GRN, HES1, IGFBP2, ITGA2, ITGB5, KLF9, LHX1, NOP14-AS1,
NR4A3, SNX11
